# LJP007 A375 24H-FR-180204-10

Organism: Homo sapiens
Source: Enrichr library LINCS L1000 Chem Pert
Set type: genes differentially expressed after treatment with a drug or compound
Resource: https://clue.io/

Up-regulated or higher (47):
- PLPP3 (phospholipid phosphatase 3)
- DES (desmin)
- PROM1 (prominin 1)
- TM9SF3 (transmembrane 9 superfamily member 3)
- SYNM (synemin)
- TNFSF10 (TNF superfamily member 10)
- RPL37A (ribosomal protein L37a)
- MYH11 (myosin heavy chain 11)
- SELENOP (selenoprotein P)
- CAP2 (cyclase associated actin cytoskeleton regulatory protein 2)
- BIN1 (bridging integrator 1)
- IDH2 (isocitrate dehydrogenase (NADP(+)) 2)
- TPD52L1 (TPD52 like 1)
- MINDY1 (MINDY lysine 48 deubiquitinase 1)
- RNASET2 (ribonuclease T2)
- WNT5A (Wnt family member 5A)
- PDLIM1 (PDZ and LIM domain 1)
- SERPINA3 (serpin family A member 3)
- PPIC (peptidylprolyl isomerase C)
- PBXIP1 (PBX homeobox interacting protein 1)
- HP (haptoglobin)
- PLCB1 (phospholipase C beta 1)
- ATP1A2 (ATPase Na+/K+ transporting subunit alpha 2)
- SULT1C2 (sulfotransferase family 1C member 2)
- DKK3 (dickkopf Wnt signaling pathway inhibitor 3)
- FGFR3 (fibroblast growth factor receptor 3)
- IFIT1 (interferon induced protein with tetratricopeptide repeats 1)
- MEIS1 (Meis homeobox 1)
- BTBD3 (BTB domain containing 3)
- MOXD1 (monooxygenase DBH like 1)
- RHOBTB3 (Rho related BTB domain containing 3)
- NEFH (neurofilament heavy chain)
- DAPK1 (death associated protein kinase 1)
- SERPINA5 (serpin family A member 5)
- NUPR1 (nuclear protein 1, transcriptional regulator)
- GSTA4 (glutathione S-transferase alpha 4)
- RHOV (ras homolog family member V)
- MYLK (myosin light chain kinase)
- TXNIP (thioredoxin interacting protein)
- BAG2 (BAG cochaperone 2)
- UCP2 (uncoupling protein 2)
- TSPAN13 (tetraspanin 13)
- TGM2 (transglutaminase 2)
- ACTG2 (actin gamma 2, smooth muscle)
- AGL (amylo-alpha-1,6-glucosidase and 4-alpha-glucanotransferase)
- CLU (clusterin)
- ALDH1A1 (aldehyde dehydrogenase 1 family member A1)

Down-regulated or lower (26):
- ALDH1A3 (aldehyde dehydrogenase 1 family member A3)
- CDC25A (cell division cycle 25A)
- FN1 (fibronectin 1)
- HSP90AA1 (heat shock protein 90 alpha family class A member 1)
- HSPH1 (heat shock protein family H (Hsp110) member 1)
- IGFBP7 (insulin like growth factor binding protein 7)
- ITGB1BP1 (integrin subunit beta 1 binding protein 1)
- JMJD6 (jumonji domain containing 6, arginine demethylase and lysine hydroxylase)
- MT1H (metallothionein 1H)
- MT1X (metallothionein 1X)
- PEA15 (proliferation and apoptosis adaptor protein 15)
- PEG10 (paternally expressed 10)
- POSTN (periostin)
- PRPF4 (pre-mRNA splicing tri-snRNP complex factor PRPF4)
- RGS4 (regulator of G protein signaling 4)
- RND3 (Rho family GTPase 3)
- RPIA (ribose 5-phosphate isomerase A)
- S100A7 (S100 calcium binding protein A7)
- SCG2 (secretogranin II)
- SLC20A1 (solute carrier family 20 member 1)
- SMURF2 (SMAD specific E3 ubiquitin protein ligase 2)
- TEX10 (testis expressed 10)
- TFPI2 (tissue factor pathway inhibitor 2)
- TGFA (transforming growth factor alpha)
- THY1 (Thy-1 cell surface antigen)
- VDAC1 (voltage dependent anion channel 1)
